# CPC012 ASC 24H-vu0410183-2-10.0

Organism: Homo sapiens
Source: Enrichr library LINCS L1000 Chem Pert
Set type: genes differentially expressed after treatment with a drug or compound
Resource: https://clue.io/

Up-regulated or higher (139):
DHRS2, VWA7, HLF, CHMP1B, CERS4, SH3BP5, FLJ42627, GYS1, ARHGAP19, CREB1, GTF2F1, CEP83, SLC52A1, CEP72, SYK, GYPA, CAV2, BATF, TRIM13, ASMTL, AICDA, EHD1, FOXC2, APOC1, AKAP13,
HEMK1, ATRX, ATP11A, CROCC, CORIN, GOLGA1, CEP85, FLNA, CLDN7, ABLIM1, CXCR4, NKAPD1, CXCR3, CRKL, GPR22, CLIP1, HOMER2, MPC2, CCL25, ENPP1, SMC1A, ATF1, FAIM, PKIG, AKR1C1,
CDK2, DERA, ABCA5, KLHL21, FOXG1, PSMB8, UGT8, DNAH17, CNOT4, CDADC1, ARHGEF9, NOX4, ENDOU, PRCP, ZNF589, LHCGR, HNF4G, PAX4, DDB2, KIF5C, EMC7, CST6, CASP6, GOLPH3, IMPG1,
RAP1GAP, KIR2DS5, ASB4, ZC3H7B, CPD, DCTN5, AQP1, GHR, GOLGB1, NOS3, GAPVD1, CAPG, JPT2, MPIG6B, CAV1, STIMATE, CD84, C3AR1, ADSL, APAF1, ANXA4, PRL, NR1H2, CNPY2, NUDT21,
ARHGEF3, DCAF11, CARMIL1, CDKN2D, UBQLN2, ASIC2, CDV3, GUCY1B1, CACTIN, ARHGAP22, EGR1, ACSBG1, PRMT2, GTPBP1, TWF2, AKR1B1, HSD17B11, GUCY1B2, PLCE1, ARHGEF6, P4HTM, CCDC22, CCDC59, CD164, C11orf71,
RFC2, ARHGAP35, FOXRED2, ATP2C1, AKT1, ITIH4, RHOV, E2F2, ITGA4, CDC14B, HNRNPAB, CHMP4A, CHMP6, USP7

Down-regulated or lower (110):
ABCB9 ACOT7 ADIPOQ AJAP1 ALDH18A1 ALDOA ANK1 ANO3 AP3S2 APRT ATP2B2 ATP8B2 BAD BCL6 BICD2 BLMH BMAL1 CAD CADM3 CALM3 CAPNS1 CASP1 CCNP CD81 CD8B
CDC7 CDK16 CDSN CHL1 CHRNG CLN3 CMAHP CNIH1 CNR1 COX7A2 COX7B DAXX DEK DENND2D DENR DKFZP434A062 DUSP7 EFCAB14 EIF5B ENTPD7 ERP44 EXT1 FAM162A FAM171A1 FOXM1
GAB2 GABRR2 GRM4 H2BC5 HECA HIF1A HINT1 HNRNPL HPCAL4 HTR3A ICAM3 IGF2R IKBKE ITCH KHDRBS3 LILRB3 LSR MCUR1 MEF2C NFIB NGRN NPEPL1 NR0B2 NR2C2 NR2E3
NRTN NRXN1 OGFOD2 PAK4 PHC1 PKLR PLA2G4A PMM2 PRKACA PRR14 PVALB PVR RARB RASA1 REEP4 REX1BD RPA1 RREB1 SOS2 STAP2 STAT5B SYNRG TBC1D15 TIMM17B TMEM242
TNFRSF21 WNT7A WSB2 ZDHHC6 ZMYM2 ZNF395 ZSCAN12 ZSCAN16 ZYX ZZEF1
